Gene list: aminophylline
Species: Homo sapiens
Database: Harmonizome dataset LINCS L1000 CMAP Chemical Perturbation Consensus Signatures
Set type: small molecule perturbation
Association: gene-small molecule associations by differential expression of gene following small molecule perturbation
Measurement: gene expression by L1000 assay

Increased expression (2):
CASP10, CDC42

Decreased expression (5):
- CDC25B (cell division cycle 25B)
- DCAF4 (DDB1 and CUL4 associated factor 4)
- DEFA5 (defensin alpha 5)
- PPP2R5E (protein phosphatase 2 regulatory subunit B'epsilon)
- DFFB (DNA fragmentation factor subunit beta)
